CPC009 MCF7 24H-BRD-K52321331-10.0
Homo sapiens, Enrichr library LINCS L1000 Chem Pert

Set type: genes differentially expressed after treatment with a drug or compound
Resource: https://clue.io/

Up-regulated or higher (105):
ACSF2, ADH5, ADO, ADSL, AK2, AKR1C2, AKT1, ALMS1, ALPG, AMOT, APMAP, APOE, ARF5, ARHGAP19, ARHGAP22, ASMTL, ASRGL1, ATAD2, BBIP1, BIRC2, CASP10, CBLL1, CCDC181, CDHR1, CDKN2D,
CEBPD, CEP76, CFAP410, CFP, CIZ1, CLEC4A, CLN5, CLTA, COCH, COQ8A, CPD, CPLANE1, CREM, CTRB2, DBT, DCK, DOCK5, DUSP22, EHD3, ERAL1, ERC2, ERO1B, ESR1, ETV2, FAH,
FAM13B, FAXDC2, FERMT2, FLJ42627, GAP43, GATD3, GHR, GLO1, GNL3L, GREM2, GRID2, GRN, GTF2H3, IFT122, INF2, ITPR1, ITSN1, KCNJ3, KRT31, LMO4, NCK1, NKAPD1, NR1H2, NUP62, OR2W1,
PAX4, PDGFRA, PLCE1, PLXNA1, PPFIBP2, PPIA, PRKCI, PRPF18, PTK2B, PTN, RFPL2, RNASEH2A, RPL18, RPP38, RRP1B, SEC63, SIKE1, SLC22A1, SLC3A2, SNCA, SPP1, SSTR3, STIMATE, SYK, SYNGR3,
TLCD3A, TRAPPC13, TRIM13, XK, ZWINT

Down-regulated or lower (61):
KAZALD1, FGFR2, ASPN, ANKRD36BP2, BCL7A, CDK10, DPP4, IL1R1, KCNK15, WASHC3, CLCA2, ATP6V1D, RRN3, TM4SF1, DAXX, CES3, CHEK1, CANX, PIK3C2B, FOS, HLA-DRB6, CSTF1, ACTB, GGTLC2, GRB10,
ADRB3, CTNND1, SKIC2, CCHCR1, ETF1, CMA1, DLX4, CLEC1B, BTC, HFE, CALML5, GPR25, RFX5, CCL22, ESS2, ALDOA, MAN2B1, LHX2, GRM2, BEND5, CDC14A, STAT5B, BNIP3L, NTRK2, CHD3,
OXA1L, SATB1, BAD, ENOPH1, CD86, PDE4DIP, CASP2, PLEKHH3, OXCT1, GFI1B, CYLD
